Organism: Mus musculus
Source: Enrichr library HDSigDB Mouse 2021
Set type: gene signatures collected for Huntington's disease research
Resource: https://www.hdinhd.org/

Genes (133):
- Abcb4 (ATP-binding cassette, sub-family B member 4)
- Abcb6 (ATP-binding cassette, sub-family B member 6)
- Abcd3 (ATP-binding cassette, sub-family D member 3)
- Abhd6 (abhydrolase domain containing 6)
- Acaa2 (acetyl-CoA acyltransferase 2)
- Acad11 (acyl-Coenzyme A dehydrogenase family, member 11)
- Acadl (acyl-Coenzyme A dehydrogenase, long-chain)
- Acadm (acyl-Coenzyme A dehydrogenase, medium chain)
- Acadvl (acyl-Coenzyme A dehydrogenase, very long chain)
- Acat1 (acetyl-Coenzyme A acetyltransferase 1)
- Acot1 (acyl-CoA thioesterase 1)
- Acot12 (acyl-CoA thioesterase 12)
- Acot8 (acyl-CoA thioesterase 8)
- Acox1 (acyl-Coenzyme A oxidase 1, palmitoyl)
- Acsl1 (acyl-CoA synthetase long-chain family member 1)
- Adgrv1 (adhesion G protein-coupled receptor V1)
- Agpat3 (1-acylglycerol-3-phosphate O-acyltransferase 3)
- Akap1 (A kinase anchor protein 1)
- Aldh3a2 (aldehyde dehydrogenase family 3, subfamily A2)
- Anpep (alanyl aminopeptidase, membrane)
- Aox1 (aldehyde oxidase 1)
- Atp9a (ATPase, class II, type 9A)
- Bcl2l15 (BCLl2-like 15)
- Bdh1 (3-hydroxybutyrate dehydrogenase, type 1)
- Caln1 (calneuron 1)
- Casp8 (caspase 8)
- Cd36 (CD36 molecule)
- Cdadc1 (cytidine and dCMP deaminase domain containing 1)
- Chdh (choline dehydrogenase)
- Chp1 (calcineurin-like EF hand protein 1)
- Chrna2 (cholinergic receptor nicotinic alpha 2 subunit)
- Clcn4 (chloride channel, voltage-sensitive 4)
- Clstn3 (calsyntenin 3)
- Coasy (Coenzyme A synthase)
- Cpox (coproporphyrinogen oxidase)
- Crat (carnitine acetyltransferase)
- Creb3l3 (cAMP responsive element binding protein 3-like 3)
- Decr1 (2,4-dienoyl CoA reductase 1, mitochondrial)
- Decr2 (2-4-dienoyl-Coenzyme A reductase 2, peroxisomal)
- Dgkh (diacylglycerol kinase, eta)
- Dhrs4 (dehydrogenase/reductase 4)
- Ech1 (enoyl coenzyme A hydratase 1, peroxisomal)
- Eci1 (enoyl-Coenzyme A delta isomerase 1)
- Eci3 (enoyl-Coenzyme A delta isomerase 3)
- Ehhadh (enoyl-Coenzyme A, hydratase/3-hydroxyacyl Coenzyme A dehydrogenase)
- Elmod3 (ELMO/CED-12 domain containing 3)
- Epb41l4b (erythrocyte membrane protein band 4.1 like 4b)
- Ephx1 (epoxide hydrolase 1, microsomal)
- Ephx2 (epoxide hydrolase 2, cytoplasmic)
- Fabp1 (fatty acid binding protein 1, liver)
- Fabp2 (fatty acid binding protein 2, intestinal)
- Fam107b (family with sequence similarity 107, member B)
- Fam133b (family with sequence similarity 133, member B)
- Fcgrt (Fc fragment of IgG receptor and transporter)
- Fgf21 (fibroblast growth factor 21)
- Fitm1 (fat storage-inducing transmembrane protein 1)
- Fitm2 (fat storage-inducing transmembrane protein 2)
- G0s2 (G0/G1 switch gene 2)
- Gid4 (GID complex subunit 4, VID24 homolog)
- Glul (glutamate-ammonia ligase)
- Golm2 (golgi membrane protein 2)
- Gpat3 (glycerol-3-phosphate acyltransferase 3)
- Gpr108 (G protein-coupled receptor 108)
- Gpr135 (G protein-coupled receptor 135)
- Gykl1 (glycerol kinase-like 1)
- Hacl2 (2-hydroxyacyl-CoA lyase 2)
- Hadha (hydroxyacyl-CoA dehydrogenase trifunctional multienzyme complex subunit alpha)
- Hao1 (hydroxyacid oxidase 1, liver)
- Hmgcl (3-hydroxy-3-methylglutaryl-Coenzyme A lyase)
- Hmgcs2 (3-hydroxy-3-methylglutaryl-Coenzyme A synthase 2)
- Hsd17b11 (hydroxysteroid (17-beta) dehydrogenase 11)
- Hsd17b4 (hydroxysteroid (17-beta) dehydrogenase 4)
- Hsdl2 (hydroxysteroid dehydrogenase like 2)
- Iars2 (isoleucine-tRNA synthetase 2, mitochondrial)
- Khdrbs3 (KH domain containing, RNA binding, signal transduction associated 3)
- Lcat (lecithin cholesterol acyltransferase)
- Lgals6 (lectin, galactose binding, soluble 6)
- Map3k15 (mitogen-activated protein kinase kinase kinase 15)
- Marchf2 (membrane associated ring-CH-type finger 2)
- Mmadhc (methylmalonic aciduria (cobalamin deficiency) cblD type, with homocystinuria)
- Mmd (monocyte to macrophage differentiation-associated)
- Mocs1 (molybdenum cofactor synthesis 1)
- Mogat1 (monoacylglycerol O-acyltransferase 1)
- Nceh1 (neutral cholesterol ester hydrolase 1)
- Nfe2l1 (nuclear factor, erythroid derived 2,-like 1)
- Nln (neurolysin (metallopeptidase M3 family))
- Nnt (nicotinamide nucleotide transhydrogenase)
- Npr2 (natriuretic peptide receptor 2)
- Nxpe2 (neurexophilin and PC-esterase domain family, member 2)
- Oplah (5-oxoprolinase (ATP-hydrolysing))
- Pank1 (pantothenate kinase 1)
- Paqr7 (progestin and adipoQ receptor family member VII)
- Parva (parvin, alpha)
- Pcsk6 (proprotein convertase subtilisin/kexin type 6)
- Pctp (phosphatidylcholine transfer protein)
- Pdilt (protein disulfide isomerase-like, testis expressed)
- Pdzrn3 (PDZ domain containing RING finger 3)
- Pex11a (peroxisomal biogenesis factor 11 alpha)
- Pex19 (peroxisomal biogenesis factor 19)
- Pisd (phosphatidylserine decarboxylase)
- Pla2g6 (phospholipase A2, group VI)
- Plin2 (perilipin 2)
- Pmm1 (phosphomannomutase 1)
- Pnldc1 (poly(A)-specific ribonuclease (PARN)-like domain containing 1)
- Poc1b (POC1 centriolar protein B)
- Pon2 (paraoxonase 2)
- Ppp2r5c (protein phosphatase 2, regulatory subunit B', gamma)
- Pxmp4 (peroxisomal membrane protein 4)
- Qpct (glutaminyl-peptide cyclotransferase (glutaminyl cyclase))
- Rab30 (RAB30, member RAS oncogene family)
- Retsat (retinol saturase (all trans retinol 13,14 reductase))
- Rtf2 (replication termination factor 2)
- Scp2 (sterol carrier protein 2, liver)
- Sema5b (sema domain, seven thrombospondin repeats (type 1 and type 1-like), transmembrane domain (TM) and short cytoplasmic domain, (semaphorin) 5B)
- Slc13a4 (solute carrier family 13 (sodium/sulfate symporters), member 4)
- Slc17a1 (solute carrier family 17 (sodium phosphate), member 1)
- Slc22a23 (solute carrier family 22, member 23)
- Slc22a5 (solute carrier family 22 (organic cation transporter), member 5)
- Slc25a20 (solute carrier family 25 (mitochondrial carnitine/acylcarnitine translocase), member 20)
- Slc27a2 (solute carrier family 27 (fatty acid transporter), member 2)
- Spag4 (sperm associated antigen 4)
- Sumf1 (sulfatase modifying factor 1)
- Tlcd4 (TLC domain containing 4)
- Tmed5 (transmembrane p24 trafficking protein 5)
- Tpm2 (tropomyosin 2, beta)
- Tpp1 (tripeptidyl peptidase I)
- Ttpa (tocopherol (alpha) transfer protein)
- Ube2e2 (ubiquitin-conjugating enzyme E2E 2)
- Unc79 (unc-79 homolog)
- Vnn1 (vanin 1)
- Vwa8 (von Willebrand factor A domain containing 8)
- Wdr93 (WD repeat domain 93)
- Wsb2 (WD repeat and SOCS box-containing 2)

Gene list: Liver RNA M43 Module (Ivory) PMID26900923
Study: PMID:26900923
